Organism: Homo sapiens
Source: Harmonizome dataset DeepCoverMOA Drug Mechanisms of Action
Set type: drug perturbation
Association: gene-small molecule associations by differential expression of gene following small molecule perturbation
Measurement: protein expression by mass spectrometry

High expression (100):
- PAH (phenylalanine hydroxylase)
- ABHD2 (abhydrolase domain containing 2, acylglycerol lipase)
- AZGP1 (alpha-2-glycoprotein 1, zinc-binding)
- POF1B (POF1B actin binding protein)
- APOB (apolipoprotein B)
- SDR16C5 (short chain dehydrogenase/reductase family 16C member 5)
- LAPTM4A (lysosomal protein transmembrane 4 alpha)
- ELOVL6 (ELOVL fatty acid elongase 6)
- ITM2B (integral membrane protein 2B)
- PSAP (prosaposin)
- ACTN2 (actinin alpha 2)
- HMGCR (3-hydroxy-3-methylglutaryl-CoA reductase)
- FGFBP1 (fibroblast growth factor binding protein 1)
- APLP2 (amyloid beta precursor like protein 2)
- ITM2C (integral membrane protein 2C)
- AREG (amphiregulin)
- ZG16B (zymogen granule protein 16B)
- INPP5J (inositol polyphosphate-5-phosphatase J)
- LRP10 (LDL receptor related protein 10)
- MFAP3L (microfibril associated protein 3 like)
- APOE (apolipoprotein E)
- TGFB1I1 (transforming growth factor beta 1 induced transcript 1)
- TNFRSF10B (TNF receptor superfamily member 10b)
- SCNN1A (sodium channel epithelial 1 subunit alpha)
- ABCA12 (ATP binding cassette subfamily A member 12)
- NDFIP1 (Nedd4 family interacting protein 1)
- SCD (stearoyl-CoA desaturase)
- APP (amyloid beta precursor protein)
- PIP (prolactin induced protein)
- CDKN1C (cyclin dependent kinase inhibitor 1C)
- HGFAC (HGF activator)
- HMGCS1 (3-hydroxy-3-methylglutaryl-CoA synthase 1)
- SERPINI1 (serpin family I member 1)
- TMBIM6 (transmembrane BAX inhibitor motif containing 6)
- FDFT1 (farnesyl-diphosphate farnesyltransferase 1)
- DEPTOR (DEP domain containing MTOR interacting protein)
- PCSK9 (proprotein convertase subtilisin/kexin type 9)
- NCOA4 (nuclear receptor coactivator 4)
- RNF149 (ring finger protein 149)
- SERPINB8 (serpin family B member 8)
- MCL1 (MCL1 apoptosis regulator, BCL2 family member)
- SLC38A2 (solute carrier family 38 member 2)
- GPANK1 (G-patch domain and ankyrin repeats 1)
- PCMTD1 (protein-L-isoaspartate (D-aspartate) O-methyltransferase domain containing 1)
- FOSB (FosB proto-oncogene, AP-1 transcription factor subunit)
- SPINT2 (serine peptidase inhibitor, Kunitz type 2)
- PRELID1 (PRELI domain containing 1)
- GLRX (glutaredoxin)
- NPDC1 (neural proliferation, differentiation and control 1)
- VGF (VGF nerve growth factor inducible)
- GINM1 (glycosylated integral membrane protein 1)
- TNFSF9 (TNF superfamily member 9)
- B4GALT5 (beta-1,4-galactosyltransferase 5)
- C1QTNF3 (C1q and TNF related 3)
- TSPAN3 (tetraspanin 3)
- RNF130 (ring finger protein 130)
- ANKRD22 (ankyrin repeat domain 22)
- RAMAC (RNA guanine-7 methyltransferase activating subunit)
- NBR1 (NBR1 autophagy cargo receptor)
- AGPAT4 (1-acylglycerol-3-phosphate O-acyltransferase 4)
- IDI1 (isopentenyl-diphosphate delta isomerase 1)
- NOTCH3 (notch receptor 3)
- ACSS2 (acyl-CoA synthetase short chain family member 2)
- SQLE (squalene epoxidase)
- NCKAP1L (NCK associated protein 1 like)
- CERS4 (ceramide synthase 4)
- HIPK2 (homeodomain interacting protein kinase 2)
- PCDH1 (protocadherin 1)
- TMEM41B (transmembrane protein 41B)
- MFGE8 (milk fat globule EGF and factor V/VIII domain containing)
- CCDC158 (coiled-coil domain containing 158)
- TNFRSF1A (TNF receptor superfamily member 1A)
- TRIM2 (tripartite motif containing 2)
- LDLR (low density lipoprotein receptor)
- NDFIP2 (Nedd4 family interacting protein 2)
- INHBA (inhibin subunit beta A)
- DNAH1 (dynein axonemal heavy chain 1)
- FTL (ferritin light chain)
- RNASET2 (ribonuclease T2)
- STARD4 (StAR related lipid transfer domain containing 4)
- PSMC1 (proteasome 26S subunit, ATPase 1)
- PRELID3B (PRELI domain containing 3B)
- MSMO1 (methylsterol monooxygenase 1)
- IL10RB (interleukin 10 receptor subunit beta)
- TNFRSF10D (TNF receptor superfamily member 10d)
- IFNGR1 (interferon gamma receptor 1)
- OSMR (oncostatin M receptor)
- SEMA3B (semaphorin 3B)
- GRN (granulin precursor)
- NR4A2 (nuclear receptor subfamily 4 group A member 2)
- NMRK1 (nicotinamide riboside kinase 1)
- DHCR7 (7-dehydrocholesterol reductase)
- BTBD3 (BTB domain containing 3)
- SLC30A1 (solute carrier family 30 member 1)
- SERINC5 (serine incorporator 5)
- TNFRSF21 (TNF receptor superfamily member 21)
- MMADHC (metabolism of cobalamin associated D)
- MT1L (metallothionein 1L (pseudogene))
- HMOX1 (heme oxygenase 1)
- ADGRG1 (adhesion G protein-coupled receptor G1)

Low expression (99):
MAST3, SMPD1, CLN5, ARSK, C6orf62, LYRM1, DPY19L2, PLIN2, ANTKMT, ZSCAN29, MRPS18C, PIP5K1A, PDSS1, PRDM16, ZNF658, ODC1, PKMYT1, MKRN3, RPS26P11, MIEF1, COA5, TOP1MT, TSPAN14, PCOLCE2, SDHAF3,
MTERF3, SMIM26, NFE2L3, KNSTRN, NSUN3, TMEM70, BPTF, SPAG5, PLSCR1, PTMA, NMU, MALSU1, NDUFA3, NEIL3, IFITM3, FANCE, COX15, SLC12A8, ARL16, NAAA, CRADD, CNOT6, MIS18A, ASAH1, ZDHHC3,
MRM2, PLK1, GTPBP8, NUDT8, ZNF543, RNF41, SIAH1, SLC4A11, TOP2A, COA4, UCK1, RSAD1, UBE2S, CCNB1, GTF3C6, DLEC1, SP100, ACAD10, SSNA1, ANKRD13D, MRPL23, PTTG1, SACK1D, TMEM11, CCN1,
TRIM37, NET1, ASB3, SKP2, CCDC90B, DET1, PPT1, RWDD1, PIF1, SDF4, CLPX, OIP5, MRPS34, CHDH, C15orf61, WWC2, SLC25A36, ABHD5, MADD, TOMM7, KIF20A, NDUFB11, CDC20, PBK

Set: Perhexiline
Link: https://pubchem.ncbi.nlm.nih.gov/compound/4746
